# NUDT19

Organism: Homo sapiens
Source: CM4AI KOLF21J CRISPRi Gene Perturbation Atlas, Harmonizome

Up-regulated genes (243):
ABCB1, ABCC12, ACOT12, AGR3, AK3, ALG10B, ALX1, ANGEL1, APOBEC3H, APOBEC4, APOH, APOL1, ARMH2, ARPC5L, ASB12, ASB9, ASCL1, ASPA, AZGP1, BFSP2, BHLHE40, C15orf62, C7orf57, CALML6, CASP3,
CATSPERZ, CAVIN2, CCDC17, CCDC9B, CCNO, CD19, CD300A, CDH5, CELA2A, CEP295NL, CES5A, CFAP54, CGB2, CHCHD3, CHRNB3, CIMAP1B, CLCNKB, CPB2, CRYBA1, CSF1R, CTAGE9, DACT3, DDX60L, DEFB131B, DEPP1,
DES, DESI2, DLEC1, DMBX1, DMP1, DNAI7, DNASE1L2, DOK2, ELL, EPCIP, EXT2, F7, FAM234A, FFAR4, FOSL2, FOXD4L5, FOXN4, FOXP3, FXYD3, GAD2, GALP, GATA1, GCGR, GCSAM, GLT6D1,
GNRHR, GPR141, GPR149, GPR26, GSTM5, GTF2A1L, GZMM, H2AC4, H2BC1, HAPLN4, HAUS6, HIGD1C, HJV, HORMAD1, HSD11B1, HTR6, IL11RA, IL5RA, IL9R, ITGBL1, KCNK3, KIAA1328, KIF19, KISS1, KLHL35,
KLK3, KLK6, KRTAP12-2, LEMD1, LIFR, LIPN, LMOD2, LOX, LRRC38, LRTM3, LTB, LYVE1, MAN1A2, MARCKSL1, MEIG1, MEP1B, MFAP4, MICALL2, MISP, MME, MND1, MPP4, MPZL3, MROH5, MUC20,
MYADML2, MYH13, MYLK2, NAT16, NEU4, NFE2L2, NHERF4, NNMT, NOD2, NOX1, NYX, OLIG3, OR10AG1, OR13G1, OR2B6, OR5K1, P2RX2, PCDHGA11, PCDHGA6, PDLIM1, PFN1, PGD, PGLYRP2, PHF12, PHOX2A,
PITHD1, PIWIL2, PNPLA2, POTEE, POU3F2, PPBP, PRELP, PRKCQ, PRODH, PRSS55, PTGES3, PTGS2, RAB35, RALB, RAP1GDS1, RBFOX3, RERGL, RGL4, RHOXF2, RNASE1, RNASE9, RPS2, RXFP1, S1PR1, SCARF1,
SCML2, SCN10A, SCN2B, SERPINA10, SERPINA11, SFTPD, SGCA, SHISAL2B, SLC10A6, SLC22A6, SLC22A9, SLC38A3, SLC51B, SLC6A6, SLFN11, SOHLH1, SOSTDC1, SOX14, SPANXC, SSTR1, SSX2IP, STK3, STMN2, STOML1, TAS2R13,
TAS2R19, TBC1D3B, TCAF2, TEKT5, TENT5B, TEX264, TFEC, THBS2, TIGIT, TMEM132E, TMEM154, TMEM184A, TMEM229A, TMEM233, TMEM38B, TMEM82, TMEM88, TOP3B, TPM2, TPPP, TRIM55, TRPM8, TSPAN8, TWIST1, TXNDC8,
VASH1, VDAC3, VWA3A, WDR93, WNT16, WRN, XKR6, YY1AP1, ZAP70, ZC3H11C, ZNF132, ZNF44, ZNF474, ZNF662, ZNF683, ZNF705D, ZPBP, ZZZ3
